Silenced gene: FLAD1
Species: Homo sapiens
Database: CM4AI KOLF21J CRISPRi Gene Perturbation Atlas, Harmonizome

Up-regulated genes (202):
OR52N2, RGPD5, CMPK2, RNF17, MS4A6E, ARHGAP9, MANF, PSKH2, S100B, ZNF436, IQCF1, STING1, OR2AT4, TBC1D16, WDR45, TSSK6, KCNK15, CFAP99, SPMAP2L, LY6G6C, LRRC73, PRSS53, TAS2R1, KL, TMPRSS15,
ANXA1, SLC22A13, DISP2, TNFRSF19, RSPH6A, UTS2, CCDC38, CEP295NL, TMEM80, ZBTB7C, ZNF620, GCNT3, POLR2G, DRC7, NFE2, TMIGD1, C19orf67, CA1, ROM1, TSN, OR52E4, MPG, NPIPA8, TMEM275, SPATA45,
NR1I2, ABCG5, WFDC9, CTXN2, SLC22A9, APOC2, CMTM5, OR51A4, CCER2, HNF4A, C8orf74, CELF6, FOXD1, ALDH3B1, GALNT15, ZBTB38, ZNF98, SCRT2, CD248, FICD, RAD21L1, PCDHB4, SHARPIN, OR6B1, SLC37A2,
TEX52, MOBP, FGFR3, PCDHB1, MAGEC3, SEC23A, GLRB, IQCN, MYT1, TMEM204, LRRC36, PRRT1, TAS2R5, ASIC4, SLC9A3, SERPINA6, HKDC1, DMP1, POU6F2, SPINK7, ZFP92, CARNS1, TRIM55, CTXND2, NPPC,
KISS1, DCDC2C, TBPL2, RLN1, FCER1G, PRB2, ITLN2, ATP13A5, TSPAN11, DAW1, STAR, KLK6, SACK1A, NDUFAF4, PTTG1, LAIR1, CAPSL, BEND5, CD226, CALR3, OR6J1, PAX6, APOF, MIS18BP1, COLEC10,
CXCL2, TNFSF15, LIME1, OR5B2, LOX, H3C13, CCL27, RBM20, ZNF358, CDC20B, CACUL1, RBBP8NL, RPA4, MTHFD2, GPR17, ANXA13, CYP7B1, KCNJ8, UPB1, NXPE1, KRT86, TRIP10, ZNF735, ZSCAN22, TUBB8,
SLC35G6, HNF1A, ANKRD2, ASAH2, SMIM9, SDS, SCNN1B, TDRD10, VSTM2L, SMPD3, KLF1, TMPPE, HPX, RNF112, BAX, ADISSP, SLC25A5, REEP5, GPR37L1, DMBX1, GP1BB, HMGCLL1, PCDHB12, ETNK2, SMIM31,
PPP1R14D, MSX2, ACTL10, C5orf46, PSMB8, NLRP5, RALYL, IL13RA2, CFI, LDLRAD2, WNT16, RRAD, CDH26, AKAIN1, DLX3, XCR1, CISH, UGT1A8, ESPNL, PPP1R14B, TM4SF20, ETNPPL, GPR83, KIAA2012, MEIS2,
TMPRSS13, SLITRK1
